# CPC016 NPC 24H-progesterone-10.0

Organism: Homo sapiens
Source: Enrichr library LINCS L1000 Chem Pert
Set type: genes differentially expressed after treatment with a drug or compound
Resource: https://clue.io/

Up-regulated or higher (45):
BRAP, APBA1, COL8A2, MVB12B, ERLIN1, SMNDC1, FRZB, ZNF395, CDHR1, PMAIP1, RBM15B, SLC27A3, UBE2C, CROCC, CREB1, ASRGL1, DCAF10, ALDH1L1, MCM3, NFX1, RNF34, ECD, CBLL1, SLC5A6, GRID2,
CACNA1I, PDE4DIP, DMWD, ANP32A, HHLA1, INVS, CORO1A, BCR, CTF1, RRP8, DUT, CCL25, CDH3, ATP8B2, CYP2E1, IFT74, SYNGR3, CYP2W1, TACC2, GZMK

Down-regulated or lower (19):
ACAP1, ATF4, BABAM2, CCND2, CD164, CWH43, FUBP1, GBE1, HNRNPH2, ITGB5, P4HA2, PTGES, SKP1, ZNF783, ZNF79, ZNHIT2, ZNHIT3, ZNHIT6, ZSCAN12
